CPC006 HT29 24H-arp 101-10.0
Homo sapiens, Enrichr library LINCS L1000 Chem Pert

Set type: genes differentially expressed after treatment with a drug or compound
Resource: https://clue.io/

Up-regulated or higher (212):
GTF2H3, GNA11, FBXL12, HOMER2, CAV2, ACTG1, ASB4, CLN3, EIF3M, FOXE1, BRS3, FERRY3, BET1, LOXL1, CDHR1, GTF2H2B, SDHAF3, LAP3, HSPG2, CCL25, HLF, CREB1, AGO2, ITGA4, SLC27A3,
SYNGR3, CD81, COL1A1, CNTN1, ATP11A, COTL1, HEBP1, GABRB3, CCDC106, HIC2, FAM53C, PMM2, RRP8, ESR1, HNF4G, EP300, TKFC, ERGIC3, NOTCH1, LGALS4, CBLL1, RABL6, CDH3, TMEM39B, DNMT3L,
EOLA1, ERAP1, CRBN, VWA7, HDC, TNK2, FSCN1, ANP32A, CFH, CALM3, CPD, MNAT1, JUN, BCL2L14, BIRC2, ABCA1, C5, INVS, APOE, UBE2C, HUS1, CORT, MBNL2, CGGBP1, UTP25,
BCKDK, DYNC2LI1, CASKIN2, CZIB, GCFC2, CCDC144A, PROS1, FDFT1, PLS1, MEAK7, CACYBP, CACNA1D, DNAH9, RNF34, CORO2B, FOXRED2, DCAF10, ITPR1, ELAVL1, TFDP2, TANK, ASRGL1, CEP76, MPIG6B, UNC93B1,
ANXA2P2, CTRB2, GRID2, DYRK1A, CT62, SSBP2, MVB12B, EDEM3, PLCE1, ADH5, CLDN7, SMC1A, C2CD5, DSE, BRD3OS, AKR1A1, GRWD1, VAV3, CPED1, NRXN2, WASHC4, APOB, PHKB, CAPN10, ATG9A,
EMC7, PKP3, SPACA9, GTSE1, IVNS1ABP, AKR1B1, ARHGEF15, INHBE, RPA2, ASPN, EPOR, EZH1, PRKAG2, EPHA3, EPHA7, OAT, BCL10, ATP1A1, PPARG, RTCB, HSD17B11, JPT2, C11ORF48, MARS1, HCG9,
ACAP1, ARHGAP12, AMZ2, ATP11B, HIGD1B, AKR1C2, HLTF, AP2S1, CNPY2, COX16, DYNLT1, ADCYAP1, EPN2, KLHDC2, HEMK1, ANXA2P1, ADCY2, DTL, HNRNPH2, HPRT1, AASS, SH3BP5, CHRNA9, DPM2, SPATA6,
AK2, TBC1D1, MPC2, COL8A2, DCAF11, EFNB1, CASP6, SNCA, EIF1AX, ETV5, PAX4, AKIRIN2-AS1, COLGALT2, ZC3H7B, BNC2, HIGD2A, NTRK2, ACP1, MAIP1, DICER1, AQP1, SIRT3, SORBS3, ACP2, FOXF1,
ANKRD12, EHD1, ARHGEF3, BTF3P11, ACSF2, CCR9, APEH, BTG3, BAP1, CCKAR, PTK2B, ERLIN1

Down-regulated or lower (143):
- ACKR4 (atypical chemokine receptor 4)
- ACOT7 (acyl-CoA thioesterase 7)
- ACRV1 (acrosomal vesicle protein 1)
- ACSBG1 (acyl-CoA synthetase bubblegum family member 1)
- ACTR5 (actin related protein 5)
- ADAM5 (ADAM metallopeptidase domain 5 (pseudogene))
- ADAMTS2 (ADAM metallopeptidase with thrombospondin type 1 motif 2)
- ADCK2 (aarF domain containing kinase 2)
- ADCY1 (adenylate cyclase 1)
- ADGRA2 (adhesion G protein-coupled receptor A2)
- ADGRB3 (adhesion G protein-coupled receptor B3)
- ADGRE3 (adhesion G protein-coupled receptor E3)
- ADK (adenosine kinase)
- AGER (advanced glycosylation end-product specific receptor)
- AGGF1 (angiogenic factor with G-patch and FHA domains 1)
- AGXT (alanine--glyoxylate aminotransferase)
- AHCYL2 (adenosylhomocysteinase like 2)
- AKTIP (AKT interacting protein)
- ALAD (aminolevulinate dehydratase)
- ALDH6A1 (aldehyde dehydrogenase 6 family member A1)
- AMD1 (adenosylmethionine decarboxylase 1)
- AMH (anti-Mullerian hormone)
- AMOT (angiomotin)
- ANAPC5 (anaphase promoting complex subunit 5)
- ANKHD1 (ankyrin repeat and KH domain containing 1)
- ANKLE2 (ankyrin repeat and LEM domain containing 2)
- ANKRD36BP2 (ankyrin repeat domain 36B pseudogene 2)
- ANO10 (anoctamin 10)
- ANXA2 (annexin A2)
- ANXA3 (annexin A3)
- APBB2 (amyloid beta precursor protein binding family B member 2)
- APOA1 (apolipoprotein A1)
- APP (amyloid beta precursor protein)
- ARAP3 (ArfGAP with RhoGAP domain, ankyrin repeat and PH domain 3)
- ARL1 (ARF like GTPase 1)
- ARL6IP4 (ARF like GTPase 6 interacting protein 4)
- ATP5MJ (ATP synthase membrane subunit j)
- ATP6V1D (ATPase H+ transporting V1 subunit D)
- AURKA (aurora kinase A)
- BBLN (bublin coiled coil protein)
- BCAR3 (BCAR3 adaptor protein, NSP family member)
- BCL6 (BCL6 transcription repressor)
- BDH1 (3-hydroxybutyrate dehydrogenase 1)
- BRD4 (bromodomain containing 4)
- C1orf21 (chromosome 1 open reading frame 21)
- CACFD1 (calcium channel flower domain containing 1)
- CACNA1I (calcium voltage-gated channel subunit alpha1 I)
- CACNB1 (calcium voltage-gated channel auxiliary subunit beta 1)
- CACNG2 (calcium voltage-gated channel auxiliary subunit gamma 2)
- CAPRIN2 (caprin family member 2)
- CCL22 (C-C motif chemokine ligand 22)
- CCNK (cyclin K)
- CCNT2 (cyclin T2)
- CCPG1 (cell cycle progression 1)
- CD164 (CD164 molecule)
- CD7 (CD7 molecule)
- CDC14A (cell division cycle 14A)
- CDC16 (cell division cycle 16)
- CDC27 (cell division cycle 27)
- CDHR5 (cadherin related family member 5)
- CDK16 (cyclin dependent kinase 16)
- CHRNA5 (cholinergic receptor nicotinic alpha 5 subunit)
- CHST3 (carbohydrate sulfotransferase 3)
- CLDN11 (claudin 11)
- CLEC5A (C-type lectin domain containing 5A)
- CNOT4 (CCR4-NOT transcription complex subunit 4)
- CNPY2 (canopy FGF signaling regulator 2)
- COPB2 (coat protein complex I subunit beta 2)
- COX5B (cytochrome c oxidase subunit 5B)
- CREBBP (CREB binding lysine acetyltransferase)
- CRYAB (crystallin alpha B)
- CSGALNACT2 (chondroitin sulfate N-acetylgalactosaminyltransferase 2)
- CTNNA1 (catenin alpha 1)
- CTTN (cortactin)
- CYP1A1 (cytochrome P450 family 1 subfamily A member 1)
- DCAKD (dephospho-CoA kinase domain containing)
- DDX47 (DEAD-box helicase 47)
- DEGS1 (delta 4-desaturase, sphingolipid 1)
- DOT1L (DOT1 like histone lysine methyltransferase)
- DPP6 (dipeptidyl peptidase like 6)
- DUSP1 (dual specificity phosphatase 1)
- EED (embryonic ectoderm development)
- ESRRA (estrogen related receptor alpha)
- FAM13A (family with sequence similarity 13 member A)
- FBXO5 (F-box protein 5)
- FDPS (farnesyl diphosphate synthase)
- FERMT2 (FERM domain containing kindlin 2)
- FOLH1 (folate hydrolase 1)
- FPGT (fucose-1-phosphate guanylyltransferase)
- FXYD7 (FXYD domain containing ion transport regulator 7)
- GABPB1 (GA binding protein transcription factor subunit beta 1)
- GAS7 (growth arrest specific 7)
- GFI1B (growth factor independent 1B transcriptional repressor)
- GNAO1 (G protein subunit alpha o1)
- GNAS (GNAS complex locus)
- GPR107 (G protein-coupled receptor 107)
- GPX7 (glutathione peroxidase 7)
- GUCY1A2 (guanylate cyclase 1 soluble subunit alpha 2)
- H2AC4 (H2A clustered histone 4)
- H2AC6 (H2A clustered histone 6)
- HAMP (hepcidin antimicrobial peptide)
- HAND2 (heart and neural crest derivatives expressed 2)
- HLA-DPA1 (major histocompatibility complex, class II, DP alpha 1)
- HLA-DRA (major histocompatibility complex, class II, DR alpha)
- HMGCS1 (3-hydroxy-3-methylglutaryl-CoA synthase 1)
- HSPA1A (heat shock protein family A (Hsp70) member 1A)
- IKBKE (inhibitor of nuclear factor kappa B kinase subunit epsilon)
- IL1R1 (interleukin 1 receptor type 1)
- JMJD6 (jumonji domain containing 6, arginine demethylase and lysine hydroxylase)
- KIF14 (kinesin family member 14)
- KIFBP (kinesin family binding protein)
- LHCGR (luteinizing hormone/choriogonadotropin receptor)
- LHFPL6 (LHFPL tetraspan subfamily member 6)
- LRRC41 (leucine rich repeat containing 41)
- MACF1 (microtubule actin crosslinking factor 1)
- NCK2 (NCK adaptor protein 2)
- NRAS (NRAS proto-oncogene, GTPase)
- NTRK2 (neurotrophic receptor tyrosine kinase 2)
- NUP133 (nucleoporin 133)
- NUS1P3 (NUS1 pseudogene 3)
- OGFOD2 (2-oxoglutarate and iron dependent oxygenase domain containing 2)
- PAICS (phosphoribosylaminoimidazole carboxylase and phosphoribosylaminoimidazolesuccinocarboxamide synthase)
- PCM1 (pericentriolar material 1)
- PIK3R4 (phosphoinositide-3-kinase regulatory subunit 4)
- PLCB3 (phospholipase C beta 3)
- PLSCR1 (phospholipid scramblase 1)
- POLG2 (DNA polymerase gamma 2, accessory subunit)
- PPIG (peptidylprolyl isomerase G)
- PTK2 (protein tyrosine kinase 2)
- RAB27A (RAB27A, member RAS oncogene family)
- RECK (reversion inducing cysteine rich protein with kazal motifs)
- RXYLT1 (ribitol xylosyltransferase 1)
- SACK1E (scaffolding CK1 anchoring protein E)
- SLC26A1 (solute carrier family 26 member 1)
- STAT5B (signal transducer and activator of transcription 5B)
- TDRD3 (tudor domain containing 3)
- TEDC2 (tubulin epsilon and delta complex 2)
- TGFBR2 (transforming growth factor beta receptor 2)
- TMCO1 (transmembrane and coiled-coil domains 1)
- TXNL4B (thioredoxin like 4B)
- UBE2L6 (ubiquitin conjugating enzyme E2 L6)
- WNT6 (Wnt family member 6)
- YRDC (yrdC N6-threonylcarbamoyltransferase domain containing)
